Gene set: ZNF280C
Organism: Homo sapiens
Source: Harmonizome dataset CM4AI KOLF21J CRISPRi Gene Perturbation Atlas
Set type: gene perturbation
Association: gene-gene perturbation associations by differential expression of gene A following perturbation of gene B
Measurement: gene expression by RNA-seq
zinc finger protein 280C. This gene encodes a member of the zinc finger domain-containing protein family. This family member contains multiple Cys2-His2(C2H2)-type zinc finger domains, the most common type of zinc finger domain that self-folds to form a beta-beta-alpha structure that binds a zinc ion. [provided by RefSeq, Aug 2011] (NCBI Entrez Gene Database, 55609)

Increased expression (241):
CD93, CSTL1, OR2J3, KCNJ1, ARHGAP36, SIGLEC9, LRG1, ASB10, ASPA, CC2D2B, GPR20, GJB5, EPB42, AZGP1, SLC5A1, TREM2, SLC26A9, SLC26A4, ROBO4, CABP4, FABP1, PON1, PDYN, DPEP2, LYZL6,
FHL5, COPZ2, LONRF3, KRT78, ATOH8, GSTT2, ITIH2, NMUR2, CYP4A22, NR4A3, BTBD19, NUDT18, LGI1, OC90, ASMT, TRPV6, CYP4F12, GADL1, TPSD1, NKG7, GNAT3, MS4A14, KCNE4, CRH, CD22,
COL20A1, LOC124901449, MAJIN, MEIOSIN, TEX13C, H2BC3, CFAP157, LORICRIN, BNC1, FOXN4, TBC1D3L, TBC1D3C, CCDC197, SEPTIN12, TUBB8B, LOC124906892, DRC5, SPATA31H1, LY6S, PNMA6F, DEFB109B, PRRT1B, CIMAP1D, H3C13, MUCL3,
SLC2A5, ASB9, C3orf80, NKX2-5, FOXD1, FAM153A, FAM3D, ARHGDIB, SLC22A14, NDRG1, TMEM212, RNF17, C10orf67, OR2AT4, ZNF575, BDKRB1, SRPK3, GRAP, ABCA9, BEST3, FRK, RBM44, CLEC17A, BARX2, SLC9A3,
CST11, MAGEB17, ANKRD60, PTGIR, CYP2A6, TBC1D10C, C11orf16, CCDC27, DRD4, BAHCC1, NUPR1, ANKRD65, CLRN1, OR2V2, CPO, MUCL1, MORC1, TFAP2A, IL17REL, OXGR1, CST1, CERKL, ARHGAP42, RAB29, EVPLL,
CYP2D6, SLC25A31, SERPINB3, CPN2, FAM151A, PPP1R27, SMPD1, GOLGA8H, GOLGA8M, RGS8, CTSF, CDH17, ALOXE3, ISL2, TEKT2, TIPE2, FBXO40, CDCA4, SLC4A1, ARL13A, RBM24, ITGAM, HSPB9, POTEI, FGF17,
KCNJ15, CASP4, XCR1, MLC1, CTSW, TGM4, EPN3, TSKS, TEX35, TMPRSS13, SYTL4, THEM5, CIB3, MAGEA12, TAS2R41, ANGPTL5, ATP6V0D2, ICAM5, POPDC2, ALOX5AP, DNAJC22, ANKRD30B, STOML3, CEACAM20, DBH,
TGM6, EPO, ZCCHC14, DCLK2, GPR146, NME5, TBCEL, DTX3L, DPYS, SLC1A6, KHK, CMSS1, GDAP1, RAB40A, C1orf54, PPFIBP2, DNAJB9, TMSB15A, IRF2-DT, ZNF22, ZNF738, RAB19, NDUFAF8, SRSF9, GPR75,
RPAIN, CEACAM1, PRKD1, ZNF774, MYLK4, SYT17, GGTA1, CARD18, CXCR5, ZMAT3, PIAS3, RCBTB2, RIMOC1, SMARCD2, SLC12A9, UTRN, PLCB4, SRRM2, ERO1B, CD164L2, GYPE, ZNF365, XIRP2, ADGRG3, ALDH1A2,
SERPINE3, CPLANE2, SLC28A1, MARS1, ENTPD4, RUNX1, CMPK1, SLC35F1, CFAP300, MORN4, PRELID2, ERN1, STUB1, KDM4A, SLC11A2, EPB41L5

Decreased expression (134):
- H1-6 (H1.6 linker histone, cluster member)
- YJEFN3 (YjeF N-terminal domain containing 3)
- KLLN (killin, p53 regulated DNA replication inhibitor)
- SLC35H1 (solute carrier family 35 member H1)
- TOMM22 (translocase of outer mitochondrial membrane 22)
- ACRBP (acrosin binding protein)
- ANGPTL7 (angiopoietin like 7)
- TAS2R46 (taste 2 receptor member 46)
- TMEM45B (transmembrane protein 45B)
- RNF222 (ring finger protein 222)
- PTGDR (prostaglandin D2 receptor)
- TMIGD3 (transmembrane and immunoglobulin domain containing 3)
- EBF2 (EBF transcription factor 2)
- OXT (oxytocin/neurophysin I prepropeptide)
- GLRA3 (glycine receptor alpha 3)
- MGARP (mitochondria localized glutamic acid rich protein)
- LTB4R2 (leukotriene B4 receptor 2)
- PLN (phospholamban)
- USP40 (ubiquitin specific peptidase 40)
- IL1R1 (interleukin 1 receptor type 1)
- PLCXD3 (phosphatidylinositol specific phospholipase C X domain containing 3)
- SHC1 (SHC adaptor protein 1)
- LOX (lysyl oxidase)
- UPK3A (uroplakin 3A)
- C1orf53 (chromosome 1 open reading frame 53)
- NOD2 (nucleotide binding oligomerization domain containing 2)
- FAM90A1 (family with sequence similarity 90 member A1)
- PTGER4 (prostaglandin E receptor 4)
- IL21R (interleukin 21 receptor)
- ENTPD3 (ectonucleoside triphosphate diphosphohydrolase 3)
- CA5A (carbonic anhydrase 5A)
- AKNAD1 (AKNA domain containing 1)
- PRTN3 (proteinase 3)
- CTSS (cathepsin S)
- PCDHGA3 (protocadherin gamma subfamily A, 3)
- MKRN2 (makorin ring finger protein 2)
- PTPN22 (protein tyrosine phosphatase non-receptor type 22)
- ITGB7 (integrin subunit beta 7)
- TTC22 (tetratricopeptide repeat domain 22)
- CATIP (ciliogenesis associated TTC17 interacting protein)
- MEPE (matrix extracellular phosphoglycoprotein)
- RAPH1 (Ras association (RalGDS/AF-6) and pleckstrin homology domains 1)
- RPL7 (ribosomal protein L7)
- ZNF280C (zinc finger protein 280C)
- UQCR10 (ubiquinol-cytochrome c reductase, complex III subunit X)
- NOL12 (nucleolar protein 12)
- POLR3K (RNA polymerase III subunit K)
- MORF4L1 (mortality factor 4 like 1)
- LSM11 (LSM11, U7 small nuclear RNA associated)
- GEM (GTP binding protein overexpressed in skeletal muscle)
- CHPF2 (chondroitin polymerizing factor 2)
- MVK (mevalonate kinase)
- CACNA1E (calcium voltage-gated channel subunit alpha1 E)
- COQ8B (coenzyme Q8B)
- UQCRQ (ubiquinol-cytochrome c reductase complex III subunit VII)
- WNT2B (Wnt family member 2B)
- CCDC124 (coiled-coil domain containing 124)
- TUBA1A (tubulin alpha 1a)
- ANKRD29 (ankyrin repeat domain 29)
- TNFAIP6 (TNF alpha induced protein 6)
- PADI2 (peptidyl arginine deiminase 2)
- PYGL (glycogen phosphorylase L)
- TMEM87A (transmembrane protein 87A)
- WFDC2 (WAP four-disulfide core domain 2)
- VARS2 (valyl-tRNA synthetase 2, mitochondrial)
- RIMS3 (regulating synaptic membrane exocytosis 3)
- ELF3 (E74 like ETS transcription factor 3)
- USP46 (ubiquitin specific peptidase 46)
- SNRPD1 (small nuclear ribonucleoprotein D1 polypeptide)
- FLI1 (Fli-1 proto-oncogene, ETS transcription factor)
- NWD1 (NACHT and WD repeat domain containing 1)
- KCNJ2 (potassium inwardly rectifying channel subfamily J member 2)
- OPTC (opticin)
- PRSS50 (serine protease 50)
- SP140 (SP140 nuclear body protein)
- RAB3D (RAB3D, member RAS oncogene family)
- NAP1L5 (nucleosome assembly protein 1 like 5)
- NDUFA2 (NADH:ubiquinone oxidoreductase subunit A2)
- GPR139 (G protein-coupled receptor 139)
- RMDN1 (regulator of microtubule dynamics 1)
- FAM50A (family with sequence similarity 50 member A)
- SNAPC5 (small nuclear RNA activating complex polypeptide 5)
- PHF23 (PHD finger protein 23)
- NLE1 (notchless homolog 1)
- PLTP (phospholipid transfer protein)
- PRKD2 (protein kinase D2)
- KLF6 (KLF transcription factor 6)
- PRKRIP1 (PRKR interacting protein 1)
- TOR1B (torsin family 1 member B)
- EPHX3 (epoxide hydrolase 3)
- HOMER3 (homer scaffold protein 3)
- JPH2 (junctophilin 2)
- PPP1R3C (protein phosphatase 1 regulatory subunit 3C)
- DBP (D-box binding PAR bZIP transcription factor)
- EID2B (EP300 interacting inhibitor of differentiation 2B)
- LINC02762 (long independently transcribed non-coding RNA 2762)
- EPHX2 (epoxide hydrolase 2)
- PHLDB2 (pleckstrin homology like domain family B member 2)
- DDX21 (DExD-box helicase 21)
- MIEF2 (mitochondrial elongation factor 2)
- KLHL27 (kelch like family member 27)
- FRMD1 (FERM domain containing 1)
- MAFF (MAF bZIP transcription factor F)
- PTGES3 (prostaglandin E synthase 3)
- FOXD3 (forkhead box D3)
- CLDN19 (claudin 19)
- UTP3 (UTP3 small subunit processome component)
- FXYD2 (FXYD domain containing ion transport regulator 2)
- ZNF222 (zinc finger protein 222)
- RGPD5 (RANBP2 like and GRIP domain containing 5)
- KCNAB3 (potassium voltage-gated channel subfamily A regulatory beta subunit 3)
- CATSPER4 (cation channel sperm associated 4)
- CSP2 (CS pseudogene 2)
- ADAM10 (ADAM metallopeptidase domain 10)
- PM20D2 (peptidase M20 domain containing 2)
- HNRNPA1 (heterogeneous nuclear ribonucleoprotein A1)
- FAM194C (family with sequence similarity 194 member C)
- KCNK13 (potassium two pore domain channel subfamily K member 13)
- ATIC (5-aminoimidazole-4-carboxamide ribonucleotide formyltransferase/IMP cyclohydrolase)
- CHAC2 (ChaC glutathione specific gamma-glutamylcyclotransferase 2)
- POP5 (POP5 ribonuclease P/MRP subunit)
- CSTB (cystatin B)
- SOX3 (SRY-box transcription factor 3)
- RPL30 (ribosomal protein L30)
- ADCY1 (adenylate cyclase 1)
- JKAMP (JNK1/MAPK8 associated membrane protein)
- SNRPN (small nuclear ribonucleoprotein polypeptide N)
- IGFBP2 (insulin like growth factor binding protein 2)
- ATP5F1D (ATP synthase F1 subunit delta)
- MRPL4 (mitochondrial ribosomal protein L4)
- ADAMTS1 (ADAM metallopeptidase with thrombospondin type 1 motif 1)
- MED14 (mediator complex subunit 14)
- SLC2A1 (solute carrier family 2 member 1)
- ZFYVE9 (zinc finger FYVE-type containing 9)
